Organism: Homo sapiens
Source: Harmonizome dataset LINCS L1000 CMAP Chemical Perturbation Consensus Signatures
Set type: small molecule perturbation
Association: gene-small molecule associations by differential expression of gene following small molecule perturbation
Measurement: gene expression by L1000 assay

Increased expression (171):
PECR, KRR1, HOXB7, IFIT5, ST6GALNAC2, MTR, NPY6RP, GPER1, TNFSF10, PROS1, SUB1, NHP2, RCBTB2, ENTPD1, ASAP2, MAPK9, CAVIN2, RBBP8, MEOX2, SCGB2A1, KCNC3, KLHL29, PLAT, USP14, SCN10A,
SLC34A2, CCDC170, FOXP3, WFDC2, BANK1, TRPC3, DDX60, PDLIM1, PAX2, CCDC25, SPRY2, COX16, ARHGEF10, SACS, HPSE2, CHN1, RB1, ARHGAP15, SLC39A8, CD69, GATA3, EGFR, RBMS3, MAL, SLC17A3,
LAMC1, LPAR6, FKTN, ANGPTL7, RBBP9, RBM3, SIX1, RHOBTB3, ANOS1, EYA4, ZIC4, TMEM14A, SLC27A2, ASMTL-AS1, ERAP1, TM7SF3, FLRT3, INCENP, SNRPE, RARRES2, PDE3A, IRF9, PTPN3, PTPRCAP, ACSM1,
GTF2F2, CIAPIN1, SNCAIP, SRPX2, CMAHP, CCNG1, ENDOD1, CD48, PNPO, CNN3, SLC39A6, VBP1, CDH6, PUDP, TFB1M, APIP, SFTPD, C3, TRIM13, FXN, UBE2N, RNLS, KCNJ12, FUT8, PIBF1,
UQCC1, PPP2R3A, HOXA6, RTP4, ZNF33B, MRPL48, CDH3, RGS9, GP2, CCDC91, PLIN2, RAB38, IL18R1, MIPEP, SPN, FMO3, TSPAN12, CD19, ZNF536, RFXANK, MYL6B, SSR3, DCPH1, S1PR1, PPA1,
HOXB2, MSMB, UGT2B28, PTK2, DRAM1, MRPL17, MRPL23, CUEDC2, IFIT1, ANXA2P2, C10orf95, LPAR1, NDUFAF4, SEC14L3, IFI27, LIMS3, ESR1, CGA, EMX2, MRPS30, CRLF2, HOXB5, LAIR2, IRGQ, NUDT21,
GNL3L, CEACAM5, PRSS23, GATC, PCLAF, CXCL14, SORD, GFRA1, RMND1, ITGA4, TPGS2, HMHB1, CLDN3, SLC41A3, OPA3, FABP5, SLC52A1, HSDL2, LATS1, WARS2, PDCD1LG2

Decreased expression (182):
SRF DGS2 H2BC21 DPF1 CRMP1 SND1 RBM4 PLAAT1 CLSTN1 ATP6V0C DCX TM9SF2 KCNJ4 ATOSB TRIM27 RAB3GAP1 MEF2D MINK1 BRD1 YBX1 EGR4 CRTC1 FOXO4 GDAP1L1 KIAA0513
IQSEC2 ZNF324 ITCH SSTR2 DMWD OS9 SLC30A3 ACTR3B PNPLA2 MEPE PRDM2 MNMIP1 HSD17B2 RFPL1S BSN ARCN1 RPS23 CD4 YY1AP1 DGKA TESK1 NXF1 COLGALT1 ACOT11 SLC39A14
IMPDH1 ATAT1 TRPS1 RUSC2 ATP6V0A1 SMPD3 COL2A1 ZNF212 GGTLC2 EGR3 SH3BGRL3 WASF2 SLC12A9 TNFSF13 TUBG2 PIP5K1C STK38 FUT9 SLC17A7 CAMTA2 LHFPL2 ZXDC AMPD2 FAM3C EGR2
MAD2L1BP CD180 TREML2 SNRNP70 MYD88 PRKCB ARL4A TRIP12 KCTD5 PAX6 RAC1 EHD1 YIPF3 HOMER1 DPYSL4 FXR2 GPM6A SLC7A8 MAP1S PLPPR2 BMP8A ARHGAP33 CCNI RCOR1 LSM14B
COL11A1 BANP FKBP6 MRTFA GNAI2 ANGEL1 PIM1 RPLP1 ARHGEF4 TSC22D4 RGP1 RAF1 DUSP9 MCOLN1 KLHL25 COQ8A CAMKV CACNA1I PAX9 FUS ARHGAP17 NFATC2IP RNF40 ALDH9A1 C14orf132
TP53I11 C2CD2L MAP3K11 UGT8 CYB5R3 CTSA RPS18 PCDHA9 ZDHHC7 GCC1 ARRB2 CITED2 SLC7A5 BID KDM2A TAX1BP1 KPTN GAPDHS B4GALT3 NOL4 LUC7L PLXND1 KCNJ6 EEIG1 ING2
PICALM HDLBP MORC2 CRIP2 GRB14 DUSP26 TCL1B ARHGEF10L IGHMBP2 ZNF281 AOC2 SUN2 ATG2A MAP3K3 SF3A1 RPS4X COASY ADCY2 ACBD3 FURIN TUT7 MIOS PEG3 NRDC DTX3
TAF6 BCL2L13 PIAS1 HIC2 KRTAP1-1 HSD11B2 NKX2-2

Set: BRD-K72675584
